# GSE101336 1 V 3 DECITABINE MOUSE

Organism: Mus musculus
Source: Enrichr library RummaGEO DrugPerturbations 2025
Set type: genes differentially expressed after treatment with a drug or compound
Resource: https://rummageo.com/

Up-regulated or higher (1152):
A4gnt Aars2 Aass Abat Abcc3 Abcc9 Abcg1 Abcg4 Abhd3 Abi3bp Abtb2 Ackr2 Ackr3 Ackr4 Ackr5 Acot11 Acss1 Actg2 Actr3b Acvr1 Acvrl1 Adam28 Adamdec1 Adamts12 Adamts15
Adamts17 Adamts2 Adamts4 Adamtsl2 Adck1 Adcy8 Adgb Adgrg3 Adgrl2 Adra1b Aebp1 Afap1 Afap1l1 Aff3 Ago4 Agxt Ahsg Aicda Akap12 Akr1b1 Aldh1a2 Aldh1b1 Alk Alpl Ambp
Amn1 Amotl1 Anapc2 Angel1 Angpt4 Ankk1 Anpep Antxr1 Aoc3 Apba1 Aplp1 Apobec1 Arap1 Arhgap26 Arhgap32 Arhgap36 Arhgap4 Arhgap9 Arhgef9 Arid3a Arid5a Ark2c Arl5c Arl8a Arrdc4
Art4 Asgr2 Ass1 Astn1 Astn2 Asz1 Atosa Atp10b Atp13a4 Atp2b4 Atp6v0a4 Atp8b1 Atxn1 Atxn2l B3galt1 B3galt5 B3gnt5 B3gnt7 B3gnt8 B4galt4 Bank1 Bcl11a Bcl2l2 Bend5 Bex2
Bex4 Bgn Bhlhe40 Bik Bin2 Birc2 Blk Blnk Bmp1 Bmp15 Bmp2k Bmper Bpi Braf Brap Brinp2 Brpf1 Btbd10 Btg2 Btla C1ql2 C1qtnf5 C5ar2 Cabp2 Cacna1e
Cacna1h Cacna1i Cacng4 Capn13 Capsl Carmil2 Catsperd Catsperg2 Cbln1 Cbr1 Ccbe1 Ccdc158 Ccdc160 Ccdc188 Ccdc71l Ccdc8 Ccdc80 Ccdc81 Ccdc9b Cckar Cckbr Ccl19 CCL21 Ccm2l Ccr6
Ccr7 Ccser1 Cd101 Cd164l2 Cd180 Cd19 Cd200 Cd22 Cd37 Cd4 Cd40 Cd40lg Cd55 Cd7 Cd72 Cd79a Cd79b Cd81 Cda Cdc42bpa Cdc50b Cdh10 Cdh24 Cdh26 Cdk5r2
Cdkn1a Cds1 Cecr2 Cel Cep126 Cerk Cfap47 Cfap92 Cfh Chd5 Chd7 Chga Chgb Chn1 Chrdl2 Chrnb4 Chst11 Chst15 Chst2 Chst3 Chst9 Chsy3 Cipc Clcn4 Clec4g
Clec5a Cltrn Cmklr1 Cmtm5 Cndp2 Cntn2 Col10a1 Col14a1 Col15a1 Col4a3 Col4a4 Col8a1 Col9a2 Colec10 Colq Comp Coq10b Corin Coro1a Coro2b Cotl1 Cox6b2 Cpa1 Cpeb1 Cpeb2
Cplx4 Cpm Cpne4 Cpne7 Cracr2b Creg1 Crlf1 Crlf2 Crtc3 Cryba2 Crybb3 Csf3 Csf3r Csmd1 Cspg4 Gip Ctnna2 Ctnnd2 Ctsc Cttnbp2 Cuzd1 Cxcr4 Cxcr5 Cxxc5 Cyfip2
Cygb Cyp1b1 Cyp46a1 Cyth4 Czib D630045J12Rik Dach2 Dact2 Daw1 Dbn1 Dclk2 Ddah1 Cr2 Dennd4b Derl3 Dgat2 Dgkk Dhrs3 Dio3 Dip2b Dis3l2 Dkk2 Dlc1 Dmd Dmtf1
Dmtn Dmxl2 Dnah1 Dnah8 Dnajb13 Dnal1 Dnase2a Dnm3 Doc2b Dock6 Dok3 Dpysl4 Dsel Dstyk Dtx1 Dtx2 Duox1 Duox2 Duoxa1 Duoxa2 Dusp8 Eaf1 Edaradd Edn3 Eef1akmt3
Efcc1 Efhc1 Efr3b Egflam Egfr Egr2 Ehd3 Elfn1 Elfn2 Elmo1 Emid1 Emilin1 Eng Enho Epcip Epop Erbb4 Ercc1 Erich3 Erln Ero1b Erp27 Etfbkmt Ets1 Evi2b
Evl Fam124a Fam124b Fam161a Fam167a Fam174b Fam20a Fam217a Fam217b Fam222a Fam3c Fam78a Fam89a Fat3 Fbln2 Fbn1 Fbxo16 Fbxo27 Fbxo41 Fcamr Fcer2a Fcmr Fcrl5 Fcrla Fgd5
Fgf12 Fgfr3 Fign Fignl2 Fkbp10 Fkbp6 Flt4 Fmo2 Fn1 Fndc1 Fndc4 Foxc2 Foxj2 Foxp2 Fry Fscn3 Fstl3 Fstl4 Fzd3 Fzd4 Fzd8 G0s2 G6pc2 Gab2 Gabbr2
Gabra1 Gabra4 Gabrb1 Gad1 Gadd45g Gal3st4 Galnt6 Garin1a Garre1 Gas6 Gc Gbgt1 Gcg Gcn1 Gdap1 Gdap1l1 Rgs16 Gdf10 Gdf3 Gdpd5 Ggcx Ggps1 Gh Ghrl Gimap1
Gimap4 Gimap8 Git2 Gjd2 Gkn2 Glis1 Glp1r Glp2r Gmpr2 Gnai1 Gnaz Gng7 Gngt2 Gp2 Gpbar1 Gpc2 Gpc3 Gper1 Gpld1 Gpr135 Gpr137c Gpr18 Gpr183 Gpr3 Gpr35
Gpr55 Gpr83 Gpr84 Gprasp2 Gpx5 Gramd1a Greb1 Grem2 Gria3 Grid2ip Grin3b Grip2 Gstk1 Gucy1b1 H3c13 Haao Hacd4 Hand1 Has2 Hcn1 Hdx Hebp2 Heca Heph Hey1
Hey2 Hhat Hilpda Hivep3 HLA-DOB Hmbox1 Hmgxb3 Hnrnph3 Homer3 Hoxa3 Hoxa4 Hoxa5 Hoxb2 Hoxb4 Hoxb6 Hs6st1 Hsd11b1 Hsd17b2 Htr1b Htr2b Hvcn1 Hyou1 Ice1 Igf1 Igfbp3
Igfbp5 Igfbp7 Igsf1 Igsf11 Ikzf1 Ikzf3 Il11 Il12a Il16 Il17rd Il1b Il1r1 Il21r Il23r Il27ra Il2rg Il4ra Il6st Il7r Il9r Ilk Inhba Inpp4a INS Insrr
Insyn2b Ints6l Ipcef1 Iqsec3 Irak3 Irf2bpl Isl1 Itga11 Itih3 Itk Itm2a Itsn2 Iyd Izumo1r Jakmip1 Jchain Jhy Josd2 Kalrn Kbtbd11 Kcna2 Kcnb1 Kcnc3 Kcnd3 Kcne5
Kcng1 Kcnh1 Kcnh8 Kcnip1 Kcnip3 Kcnj14 Kcnj15 Kcnj16 Kcnj2 Kcnma1 Kcnmb2 Kcnmb4 Kcnn1 Kcnn2 Kcnq3 Kcnq4 Kcnrg Kcnt2 Kctd13 Kctd15 Kctd19 Kdm2b Kdm7a KIAA0040 KIAA0408
Kif1a Kif26b Kif3c Kif7 Klf14 Klhdc1 Klhl14 Klhl3 Klhl32 Krt222 L3hypdh Lama1 Lama3 Lat Lats2 Lax1 Lcn2 Ldaf1 Ldlrad3 Lef1 Lgi2 Lgi4 Lhpp Lhx4 Lmf1
Lmnb1 Lmo2 LOC728743 Lonrf1 Lonrf2 Lox Lrat Lrfn1 Lrfn3 Lrg1 Lrguk Lrig3 Lrp10 Lrp4 Lrrc3 Lrrc32 Lrrc36 Lrrc63 Lrrc7 Lrrc75b Lrrc8b Lrriq1 Lsp1 Ltbp3 Ly6d
Ly9 Lyzl4 Madcam1 Mamld1 Map3k19 Map3k20 Gck Map6d1 Mapk8ip2 Marchf3 Mark4 Matn4 Mc4r Mcam Mcoln3 Mctp2 Mdfi Mdh1b Megf6 Meltf Meox1 Mfap5 Mfrp Mgmt Micall2
Mkrn3 Mlc1 Mlxip Mmd2 Mmrn1 Mmrn2 Mogs Mok Morn5 Moxd1 Mpzl1 Mroh7 Mrs2 Ms4a14 Ms4a2 Msc Msi1 Mtus2 Muc6 Mxd1 Myh11 Mylip Myo16 Myo1b Myo1g
Myrip Myt1l Mzb1 Naalad2 Nabp1 Nacad Nalf2 Nat14 Nbas Nectin1 Nectin4 Nell1 Neurod1 Neurog3 Nfkbid Ngfr Nhs Nisch Nkx2-2 Nkx2-5 Nkx2-6 Nkx3-2 Nkx6-2 Nlrc3 Nlrp3
Nnat Nos3 Nova2 Nox4 Npas3 Nphp3 Nphp4 Nptx2 Npy5r Nr2f2 Nr5a2 Nrg1 Nrsn1 Nrxn1 Nsg2 Ntrk1 Nucb2 Nudt18 Nuggc Nup210 Nxpe2 Nynrin Odaph Olfm2 Olfml2b
Olfml3 Opn3 Id3 Or2b11 Or4q3 Orai1 Osbpl5 Osr2 Otp Ovol3 Oxr1 P2rx1 P2ry13 P4ha1 P4ha2 Pabpc1l2b Pah Palld Papolb Pappa Pag1 Pate4 Pax5 Pcdh1 Pcdh15 Pcdh8
Pcdha6 Pcdhb1 Pcdhb14 Pcdhb15 Pcdhga4 Pcdhgb4 Pcsk1 Pcsk1n Pcsk2 Pcsk7 Pde1a Pdgfa Pdia4 Pdlim7 Pdzd2 Pdzd4 Peli3 Ggt1 Pglyrp2 Pglyrp4 Pgm2l1 Phc1 Phf1 Phyhipl Pi16
Picalm Piezo2 Pik3cd Pik3r1 Pik3r3 Pilra Pirt Pitpnm2 Pkdrej Pkp1 Pla2g2c Plagl1 Plcd1 Plekha1 Plekhg1 Plet1 Plin2 Plod3 Plpp7 Plppr3 Plxnc1 Pmm1 Pnma8a Podxl2 Pogk
Pole4 Pomc Pou2af1 Pou2f2 Ppfia4 Ppm1j Ppp1r3d Ppp1r9a Ppp4r4 Ppy Prdm1 Prelid2 Prelp Prex1 Prkcb Prkcd Prnp Prox1 Prr29 Prrg3 Psd2 Ptf1a Ptger1 Ptgr1 Ptgs2
Ptk7 Ptpn18 Ptprc Ptprcap Ptprn Ptprt Ptpru Tns1 Pyy Qprt Qrsl1 Qsox1 Rab11fip5 Rab37 Rab38 Rab44 Rab6b Rabgef1 Rac2 Rapgef4 Rapgef5 Rarb Rasal3 Rasgrp2 Rasl11a
Rassf10 Rbm46 Rbp3 Rbpjl Rcsd1 Reln Relt Resf1 Resp18 Rgs13 Rgs3 Rgs4 Rgs5 Rgs6 Rhoh Rhpn1 Rimklb Rims3 Rims4 Ripk3 Ripor2 Rnasel Rnf169 Rnf182 Rnf183
Robo3 Ror1 Rpl29 Rps6ka6 Rtn4r Rtn4rl2 Ryr2 Cabp1 S100z S1pr4 Sack1a Sall1 Sall4 Samd12 Sarm1 Sash3 Satb1 Scart1 Scg2 Scg3 Scgb3a1 Scgn Scn3b Scn8a Scrt1
Sctr Scube2 Sdr42e1 Sec16b Sell Sema5a Septin1 Septin11 Septin4 Septin5 Serinc5 Serpina6 Spic Serping1 Serpini2 Sertad4 Setd5 Sez6l2 Sfrp1 Sgk3 Sh2b2 Sh2d6 Sh2d7 Sh3tc2 Shank1
Shisa3 Shisal1 Shisal2b Sit1 Skap1 Slamf1 Slamf6 Slamf9 Slc12a5 Slc16a12 Slc16a5 Slc16a7 Slc16a9 Slc18a3 Slc19a3 Slc20a1 Slc22a17 Slc22a8 Slc24a3 Slc25a18 Slc25a48 Slc26a1 Slc28a3 Slc29a4 Slc30a1
Slc38a3 Slc38a9 Slc39a11 Slc41a3 Slc45a3 Slc4a8 Slc5a1 Slc5a8 Slc5a9 Slc66a2 Slc7a14 Slc7a2 Slc7a8 Slc8a2 Slc9a3 Slc9a7 Slco2a1 Slco2b1 Slco3a1 Slit3 Slitrk2 Smim10l2a Smim45 Smox Smpdl3a
Smtn Smurf1 Snrpn Sntb1 Sntg2 Sorcs3 Sorl1 Sox17 Sox5 Spata6 Spef1 Sphkap Spib Spink1 Spink14 Spmip7 Spns2 Spock3 Spon2 Sprn Spsb1 Srgap3 Srpx2 Ss18 Ssh1
Sst Sstr1 Sstr3 Sstr5 St18 St6galnac2 St6galnac3 St8sia1 St8sia4 Stab2 Stag3 Stard5 Stau2 Stk32a Stx6 Stxbp5 Suco Sulf1 Susd2 Susd4 Susd6 Svep1 Swap70 Syce1 Syde2
Syk Syn2 Syndig1l Syngap1 Syngr3 Syp Syt17 Syt3 Syt5 Sytl4 Tac2 Tacstd2 Tagln Taldo1 Tasl Tatdn2 Tbc1d30 Tbc1d4 Tbc1d8 Tbkbp1 Tbxa2r Tc2n Tcaf1 Tcaf2 Tcerg1l
Tcf21 Tdrd12 Tekt4 Tent5c Tespa1 Tff2 Tgfb1 Themis2 Tiam1 Timp1 Timp3 Tln2 Tlr1 Tlr4 Tlr9 Tmc3 Tmcc3 Tmeff1 Tmem120b Tmem144 Tmem151b Tmem156 Tmem168 Tmem229a Tmem268
Tmem273 Tmem43 Tmem64 Tmem86b Tmem8b Tmigd3 Tmprss5 Tmtc1 Tnfrsf13b Tnfrsf13c Tnfsf8 Tnik Tnip2 Tnip3 Tnk2 Tox2 Tox3 Tph1 Traf3ip3 Tram2 Trank1 Trat1 Treml2 Trh Trib2
Trim62 Trmt9b Trp53i11 Trp53inp2 Trpm5 Tspan10 Tspan14 Tspan18 Tspan6 Tspear Tssk6 Tstd1 Ttpa Ttyh3 Txk Ube2ql1 Ubxn10 Ucn3 Umod Unc45a Unc5cl Unc80 Upb1 Ush1g Ushbp1
Usp24 Usp35 Usp51 Usp53 Uts2b Vash1 Vav1 Vgf Vgll3 Vopp1 Vpreb3 Vps13c Vsig2 Vstm2b Vstm4 Vwf Wasf3 Wdfy1 Wdfy2 Wdr1 Wdr91 Wfdc8 Whrn Wipf3 Wnk3
Wscd2 Xbp1 Xrcc3 Zbtb10 Zbtb34 Zbtb46 Zc3h12a Zc3h12d Zcchc18 Zdhhc1 Zfand2a Zfp36l1 Zfp423 Zfp667 Zfp711 Zfp746 Zfp750 Zfyve28 Zhx3 ZNF777 ZNF831 Znrf2 Zswim5 Zswim6 Zswim8
Zyx

Down-regulated or lower (428):
Abcc5, Abcf3, Abhd14b, Abo, Acadm, Acvr1b, Adck5, Adipor2, Aebp2, Agr2, Ahcy, Aldh3b1, Amigo2, Ankrd35, Ankrd54, Ankrd66, Apeh, Arhgef10l, Arhgef26, Arl6ip6, Ascc1, Atf7ip2, Babam1, Baiap2, Baiap2l2,
Batf2, Bms1, Brms1, C1rl, C2cd5, Ca5b, Camkv, Capn1, Casp3, Cbr3, Ccdc3, Ccdc34, Ccdc43, Ccdc91, Ccnd2, Cd9, Cdc42se2, Cdk5rap1, Cdk5rap3, Cdkn1b, Cdrt4, Cebpz, Cenpv, Cep131, Cers4,
Chac2, Chmp1a, Chmp6, Chst13, Cilk1, Cmas, Cobll1, Cog8, Coil, Cops7a, Cox7a2l, Cp, Cracr2a, Crip1, Crocc, Crybb1, Crym, Cryz, Ctnnb1, Cuedc1, Cyb5b, Cyld, Cyp19a1, Dagla, Ddx10,
Ddx47, Ddx49, Ddx56, Deptor, Dera, Dhrs7b, Dlx2, Dmrta2, Dnajc10, Dop1b, Dstn, Dtx3l, Dtx4, Dync2li1, E2f2, Ebna1bp2, Echs1, Eci1, Ect2, Efcab3, Eif1ax, Eif2b5, Eif3h, Elapor1, Elovl5,
Emc6, Emg1, Emp1, Enox2, Enpp4, Eomes, Epb41, Epn2, Eps8, Ergic2, Etfrf1, Eya1, Fads2, Fads3, Fam241a, Fam91a1, Fau, Fbxo2, Fbxo44, Ferry3, Fgfr1op2, Fhip1a, Fkbp8, Fkbpl, Flot2,
Fmnl2, Fmr1nb, Foxl2, Foxm1, Frmd7, Ftsj3, G3bp1, Gabarapl1, Gad2, Gadd45gip1, Gapdh, Gcdh, Gclc, Gcnt1, Gfus, Gldc, Glis3, Glod4, Gmnc, Gnptab, Golim4, Golph3l, Gpd1l, Gpd2, Gpr19,
Gpr33, Gsc2, Gucy1a2, Gulp1, H2aj, Hacd1, Hadh, Hemk1, Herpud1, Hnrnpf, Hoxc10, Hprt1, Hrh3, Hscb, Hsf2bp, Ido1, Ifi35, Ifih1, Igbp1, Igf2bp2, Igf2bp3, Impdh2, Inca1, Ing4, Inpp4b,
Ints13, Ipo8, Irf1, Itfg2, Jade2, Jpt2, Jrk, Kcnd1, Rbp2, Kif23, Kif6, Kifc3, Kras, Letmd1, Lgals9, Lpcat3, Lpin2, Lrch1, Lrp6, Ltbr, Ltn1, Ly6e, Mad2l2, Magohb, Mansc1,
Map2k6, Gck, Mapk12, Mat2b, Mchr1, Mcu, Med21, Meis2, Mep1a, METTL2A, Miip, Misp3, Mlf2, Mlh1, Morc3, Mov10, Mpg, Mpnd, Mpst, Mrpl12, Mrpl22, Mrpl38, Mrpl40, Mrpl45, Mrpl51,
Mrps15, Mrps35, Msh6, Mvb12a, Myl12b, Mylk3, Myo1d, Myo6, Naa10, Nadk2, Ncald, Ncapd2, Ndufa9, Nek7, Nelfe, Neo1, Net1, Neurl1b, Nfkbil1, Nherf1, Nkain2, Nkain4, Nle1, Nmnat3, Nono,
Nop2, Npb, Nphs2, Npm3, Nr1h4, Nr3c2, Nrg4, Nrip2, Nthl1, Nudt6, Nxnl2, Oas3, Oit3, Oprd1, Ovch2, Oxld1, Pacrg, Papss2, Parn, Parp10, Parp9, Pax6, Pcsk9, Pcyt2, Pdcd2,
Pde11a, Pde9a, Pear1, Pef1, Pex39, Pex5, Phb2, Phf6, Phyh, Pik3c2g, Pik3ip1, Pim3, Pitpnm1, Plekha5, Plscr4, Polr2c, Ppm1n, Ppp1r1b, Prdx1, Prkca, Prkci, Prps1, Prps2, Psmb10, Psmd10,
Psme1, Psme2, Ptms, Ptrh2, Qars1, Rab3ip, Rab8a, Rack1, Ramp3, Rasgrf2, Rbl2, Rbm43, Rdm1, Recql, Rffl, Rhbdl2, Rhno1, Rnaseh2a, Rom1, Rpl14, Rpl18, Rpl19, Rpl22, Rpl23, Rpl23a,
Rpl36, Rps10, Rps18, Rps2, Rps6ka1, Rps8, Rpsa, Rpusd1, Rragb, Rsad1, Rtp4, Rundc3b, S100a11, Sap30bp, Scn9a, Scnn1a, Sema3d, Sema4g, Sgsm3, Six1, Skic2, Skp1, Slc16a4, Slc22a4, Slc25a10,
Slc25a17, Slc25a45, Slc35a3, Slc35d2, Slc4a7, Smarca1, Smim10l1, Smpd2, Sod1, Spock2, Sppl2a, Spry1, Spsb2, Sstr2, Stat5a, Ston2, Strap, Strn, Surf1, Syt11, Tapbp, Tapbpl, Tbc1d32, Tbc1d8b, Me1,
Tefm, Tenm4, Tfdp2, Tgfbrap1, Tlcd1, Tll1, Tm4sf4, Tmem220, Tmem51, Tom1l2, Tonsl, Topaz1, Tpm3, Tppp, Trim33, Trmt1, Trpa1, Trpt1, Tspan13, Ttc1, Ttc39b, Tubb4a, Tusc3, Uap1l1, Ube2g1,
Ube3d, Usp26, Usp3, Usp5, Vars1, Vdac1, Vgll2, Vps13d, Vps28, Vwa2, Washc1, Wbp11, Wdr6, Wdr72, Xcr1, Xtbd1, Xylb, Ybx1, Ybx3, Zdhhc16, Zdhhc2, Zfp36l2, Zfp37, Zfp608, Zfp687,
ZNF205, ZNF248, ZNF384

Study: GSE101336
